Organism: Homo sapiens
Source: Harmonizome dataset Tahoe Therapeutics Tahoe 100M Perturbation Atlas
Set type: drug perturbation
Association: gene-drug perturbation associations by differential expression of gene following drug perturbation
Measurement: gene expression by RNA-seq

Increased expression (100):
EEF2 PABPC1 RPS12 HNRNPA1 TMSB10 RPS8 PTMA RPL23 HSP90B1 RPLP0 GAPDH RPL3 RACK1 RPS19 RPS3 RPL37A RPS17 KRT8 MYH9 RPS23 RPLP1 FAT1 RPS6 FLNB KRT18
RPL35A EPHA2 P4HB RPS10 PRELID2 CALB1 LOC112694756 RPS27 PKM RPS13 HSPA9 EIF4B RPL36 ESYT2 SRRM2 NCOR2 TNIP1 MGAT5 RPL31 VEGFA RPL11 RPL19 RPL26 NDRG1 EEF1A1
RPS27A RPL30 RPL13A CALR PDIA3 RPS29 RPL17-C18orf32 RPL12 RPL34 SF3B1 ANXA11 YBX1 ACTG1 PLEC GOLGA4 ITGB4 RPL9 MLEC P4HA1 RPLP2 MPRIP RBCK1 RPS11 MKI67 RPL37
RPL8 KMT2D RBPJ SREBF2 ENO1 KCMF1 KMT2C TMED2 EGR1 RPL5 DDIT4 IL1RAPL1 UBA6 RPL18 GMDS CDK19 BHLHE40 RPL35 COPA TPI1 DNM2 HSP90AB1 PGK1 SET RPL7

Decreased expression (100):
- CD55 (CD55 molecule (Cromer blood group))
- LMO7 (LIM domain 7)
- MYO1E (myosin IE)
- SLCO1B3 (solute carrier organic anion transporter family member 1B3)
- ITGA2 (integrin subunit alpha 2)
- SLC7A11 (solute carrier family 7 member 11)
- RIGI (RNA sensor RIG-I)
- VCL (vinculin)
- PARP14 (poly(ADP-ribose) polymerase family member 14)
- EPS8 (EGFR pathway substrate 8, signaling adaptor)
- SP100 (SP100 nuclear body protein)
- ZC3HAV1 (zinc finger CCCH-type containing, antiviral 1)
- STAT1 (signal transducer and activator of transcription 1)
- RIMKLB (ribosomal modification protein rimK like family member B)
- RPS2 (ribosomal protein S2)
- SLCO1B3-SLCO1B7 (SLCO1B3-SLCO1B7 readthrough)
- SLC12A2 (solute carrier family 12 member 2)
- PRSS3 (serine protease 3)
- TC2N (tandem C2 domains, nuclear)
- PTPRB (protein tyrosine phosphatase receptor type B)
- MX1 (MX dynamin like GTPase 1)
- PLSCR1 (phospholipid scramblase 1)
- NCOA7 (nuclear receptor coactivator 7)
- ARIH1 (ariadne RBR E3 ubiquitin protein ligase 1)
- SERINC5 (serine incorporator 5)
- SLC38A2 (solute carrier family 38 member 2)
- CCND2 (cyclin D2)
- PPP3CA (protein phosphatase 3 catalytic subunit alpha)
- PDE4D (phosphodiesterase 4D)
- ASNS (asparagine synthetase (glutamine-hydrolyzing))
- TNFRSF21 (TNF receptor superfamily member 21)
- NEDD4L (NEDD4 like E3 ubiquitin protein ligase)
- IARS1 (isoleucyl-tRNA synthetase 1)
- MX2 (MX dynamin like GTPase 2)
- PALLD (palladin, cytoskeletal associated protein)
- CYSTM1 (cysteine rich transmembrane module containing 1)
- TMEM45B (transmembrane protein 45B)
- TXNRD1 (thioredoxin reductase 1)
- MYOF (myoferlin)
- RPL4 (ribosomal protein L4)
- PLEKHG1 (pleckstrin homology and RhoGEF domain containing G1)
- P3H2 (prolyl 3-hydroxylase 2)
- CCSER1 (coiled-coil serine rich protein 1)
- IFIH1 (interferon induced with helicase C domain 1)
- RAP1B (RAP1B, member of RAS oncogene family)
- ATP2B1 (ATPase plasma membrane Ca2+ transporting 1)
- NPM1 (nucleophosmin 1)
- HSPA5 (heat shock protein family A (Hsp70) member 5)
- TJP1 (tight junction protein 1)
- DDX60L (DExD/H-box 60 like)
- XAF1 (XIAP associated factor 1)
- CATSPERB (catsper channel auxiliary subunit beta)
- PTPRG (protein tyrosine phosphatase receptor type G)
- CCNG1 (cyclin G1)
- AHCYL2 (adenosylhomocysteinase like 2)
- MTHFD1L (methylenetetrahydrofolate dehydrogenase (NADP+ dependent) 1 like)
- PDLIM5 (PDZ and LIM domain 5)
- PTPRK (protein tyrosine phosphatase receptor type K)
- FOXP1 (forkhead box P1)
- IMMP2L (inner mitochondrial membrane peptidase subunit 2)
- SPINK13 (serine peptidase inhibitor Kazal type 13)
- MDM2 (MDM2 proto-oncogene)
- RHPN2 (rhophilin Rho GTPase binding protein 2)
- RNF213 (ring finger protein 213)
- WWC1 (WW and C2 domain containing 1)
- B4GALNT3 (beta-1,4-N-acetyl-galactosaminyltransferase 3)
- SEPTIN10 (septin 10)
- MYO9A (myosin IXA)
- OXSR1 (oxidative stress responsive kinase 1)
- LAMA4 (laminin subunit alpha 4)
- NT5C2 (5'-nucleotidase, cytosolic II)
- PHF14 (PHD finger protein 14)
- UBR1 (ubiquitin protein ligase E3 component n-recognin 1)
- PCDHB16 (protocadherin beta 16)
- SCLT1 (sodium channel and clathrin linker 1)
- MTAP (methylthioadenosine phosphorylase)
- FBXO11 (F-box protein 11)
- ARL15 (ARF like GTPase 15)
- KLF3 (KLF transcription factor 3)
- RBBP6 (RB binding protein 6, ubiquitin ligase)
- DSG2 (desmoglein 2)
- PTPN13 (protein tyrosine phosphatase non-receptor type 13)
- FHL2 (four and a half LIM domains 2)
- SPTBN1 (spectrin beta, non-erythrocytic 1)
- EXT1 (exostosin glycosyltransferase 1)
- SCAPER (S-phase cyclin A associated protein in the ER)
- PKP2 (plakophilin 2)
- USP15 (ubiquitin specific peptidase 15)
- RANBP17 (RAN binding protein 17)
- PARD3B (par-3 family cell polarity regulator beta)
- TDRD7 (tudor domain containing 7)
- NFE2L2 (NFE2 like bZIP transcription factor 2)
- SLC7A1 (solute carrier family 7 member 1)
- POF1B (POF1B actin binding protein)
- FBXL17 (F-box and leucine rich repeat protein 17)
- BRIP1 (BRCA1 interacting DNA helicase 1)
- RBM25 (RNA binding motif protein 25)
- ATP10B (ATPase phospholipid transporting 10B (putative))
- TBC1D8 (TBC1 domain family member 8)
- EPSTI1 (epithelial stromal interaction 1)

Set: Ferulic acid_LoVo
Ferulic acid perturbation in LoVo cell line (Tahoe Therapeutics)
